Organism: Homo sapiens
Source: Harmonizome dataset DeepCoverMOA Drug Mechanisms of Action
Set type: drug perturbation
Association: gene-small molecule associations by differential expression of gene following small molecule perturbation
Measurement: protein expression by mass spectrometry

High expression (98):
- PLIN2 (perilipin 2)
- TINAGL1 (tubulointerstitial nephritis antigen like 1)
- COA4 (cytochrome c oxidase assembly factor 4 homolog)
- KLK6 (kallikrein related peptidase 6)
- SCD (stearoyl-CoA desaturase)
- HMCN1 (hemicentin 1)
- SMIM26 (small integral membrane protein 26)
- GID8 (GID complex subunit 8 homolog)
- MID1IP1 (MID1 interacting protein 1)
- C5orf34 (chromosome 5 open reading frame 34)
- UBE2G2 (ubiquitin conjugating enzyme E2 G2)
- CYP24A1 (cytochrome P450 family 24 subfamily A member 1)
- CLTA (clathrin light chain A)
- TOX2 (TOX high mobility group box family member 2)
- TMEM135 (transmembrane protein 135)
- HMGCR (3-hydroxy-3-methylglutaryl-CoA reductase)
- DHRS3 (dehydrogenase/reductase 3)
- GEMIN7 (gem nuclear organelle associated protein 7)
- EPB41L1 (erythrocyte membrane protein band 4.1 like 1)
- PRELID1 (PRELI domain containing 1)
- PRELID3B (PRELI domain containing 3B)
- FYN (FYN proto-oncogene, Src family tyrosine kinase)
- XTBD1 (XRN2 binding domain containing 1)
- CCDC57 (coiled-coil domain containing 57)
- UBL7 (ubiquitin like 7)
- POMP (proteasome maturation protein)
- HYPK (huntingtin interacting protein K)
- C9orf40 (chromosome 9 open reading frame 40)
- COL6A3 (collagen type VI alpha 3 chain)
- S100A14 (S100 calcium binding protein A14)
- HAS3 (hyaluronan synthase 3)
- ARHGEF37 (Rho guanine nucleotide exchange factor 37)
- ATP5PF (ATP synthase peripheral stalk subunit F6)
- ERH (ERH mRNA splicing and mitosis factor)
- C12orf57 (chromosome 12 open reading frame 57)
- CELSR3 (cadherin EGF LAG seven-pass G-type receptor 3)
- FAM89A (family with sequence similarity 89 member A)
- ABHD5 (abhydrolase domain containing 5, lysophosphatidic acid acyltransferase)
- UBE2L6 (ubiquitin conjugating enzyme E2 L6)
- F13A1 (coagulation factor XIII A chain)
- ZNF114 (zinc finger protein 114)
- PFDN5 (prefoldin subunit 5)
- LPCAT3 (lysophosphatidylcholine acyltransferase 3)
- COX5A (cytochrome c oxidase subunit 5A)
- UBE2C (ubiquitin conjugating enzyme E2 C)
- NKAPD1 (NKAP domain containing 1)
- TMSB10 (thymosin beta 10)
- CALM2 (calmodulin 2)
- ERVK3-1 (endogenous retrovirus group K3 member 1)
- FGG (fibrinogen gamma chain)
- C7 (complement C7)
- ID1 (inhibitor of DNA binding 1)
- GLRX (glutaredoxin)
- MCFD2 (multiple coagulation factor deficiency 2, ER cargo receptor complex subunit)
- VCAN (versican)
- PFDN1 (prefoldin subunit 1)
- APOBEC3B (apolipoprotein B mRNA editing enzyme catalytic subunit 3B)
- ZNF296 (zinc finger protein 296)
- RPLP2 (ribosomal protein lateral stalk subunit P2)
- COQ4 (coenzyme Q4)
- ANAPC16 (anaphase promoting complex subunit 16)
- CCDC43 (coiled-coil domain containing 43)
- TACSTD2 (tumor associated calcium signal transducer 2)
- DLEC1 (DLEC1 cilia and flagella associated protein)
- PABPC1 (poly(A) binding protein cytoplasmic 1)
- KIAA0586 (KIAA0586)
- STMN3 (stathmin 3)
- SHB (SH2 domain containing adaptor protein B)
- SPC24 (SPC24 component of NDC80 kinetochore complex)
- COX19 (cytochrome c oxidase assembly factor COX19)
- ANKRD36C (ankyrin repeat domain 36C)
- ALAS1 (5'-aminolevulinate synthase 1)
- DCTPP1 (dCTP pyrophosphatase 1)
- TNNC2 (troponin C2, fast skeletal type)
- JPT1 (Jupiter microtubule associated homolog 1)
- BANF1 (barrier to autointegration nuclear assembly factor 1)
- XIRP2 (xin actin binding repeat containing 2)
- PPCDC (phosphopantothenoylcysteine decarboxylase)
- LOXL2 (lysyl oxidase like 2)
- MTPN (myotrophin)
- HINT2 (histidine triad nucleotide binding protein 2)
- TIMCC (TIM double twin CX3C motif chaperone)
- DBI (diazepam binding inhibitor, acyl-CoA binding protein)
- TOMM5 (translocase of outer mitochondrial membrane 5)
- DOHH (deoxyhypusine hydroxylase)
- PKM (pyruvate kinase M1/2)
- METTL9 (methyltransferase 9, His-X-His N1(pi)-histidine)
- MRPL12 (mitochondrial ribosomal protein L12)
- BID (BH3 interacting domain death agonist)
- MXRA7 (matrix remodeling associated 7)
- ABTB2 (ankyrin repeat and BTB domain containing 2)
- LYPLA2 (lysophospholipase 2)
- GCSH (glycine cleavage system protein H)
- ARAP2 (ArfGAP with RhoGAP domain, ankyrin repeat and PH domain 2)
- ACSL3 (acyl-CoA synthetase long chain family member 3)
- BPTF (bromodomain PHD finger transcription factor)
- RPL36A (ribosomal protein L36a)
- PRKCH (protein kinase C eta)

Low expression (100):
KMT2B, ZSCAN32, DMD, TAFAZZIN, NPHP3, KSR2, ADCY10, AZGP1, COL17A1, TTLL4, SLC30A6, BAIAP2, RXRG, DSTYK, GJC1, COL11A1, DKK1, CPLANE1, MYH13, SUSD2, ARG2, LYSMD2, NR4A2, RARG, RXRB,
PPP1R26, WDR25, ZNF780A, PCLO, SNRPC, WASF3, DHRSX, PPARD, VIM, DNASE1L1, CRELD1, RXRA, DUSP4, SLC16A6, PRKCQ, IRF9, PIAS3, RGN, PRKRIP1, KLHL24, CNEP1R1, SLC20A2, MNT, RYK, PHYKPL,
RBL2, BMPR1A, ENO1, TFDP2, INPP5J, CACNA1E, BAHCC1, PLEKHA6, FGF2, PLAUR, TRIM8, CPE, LRFN1, NLGN2, SIX5, TMEM120A, AASS, VPS37C, PXK, PABIR2, TP53I3, PYGO2, STING1, EEIG2, PLPP3,
CD63, SLC25A23, RHBDF1, ZNF428, RAB11FIP4, TPM4, TMEM200A, PRMT6, TMEM41B, PTPRB, FAM171A1, ENTPD2, PMS1, SLC44A1, CERS4, ALG12, TFCP2L1, MKNK2, ARSK, WIPI1, JPT2, FBXL14, RAB27B, PEBP1, ADAMTS7

Gene list: Bexarotene
Link: https://pubchem.ncbi.nlm.nih.gov/compound/82146
